# C2

Organism: Homo sapiens
Source: Harmonizome dataset LINCS L1000 CMAP CRISPR Knockout Consensus Signatures
Set type: gene perturbation
Association: gene-gene associations by differential expression of gene A following perturbation of gene B
Measurement: gene expression by L1000 assay

complement component 2. Component C2 is a serum glycoprotein that functions as part of the classical pathway of the complement system. Activated C1 cleaves C2 into C2a and C2b. The serine proteinase C2a then combines with complement factor 4b to create the C3 or C5 convertase. Deficiency of C2 has been reported to associated with certain autoimmune diseases and SNPs in this gene have been associated with altered susceptibility to age-related macular degeneration. This gene localizes within the class III region of the MHC on the short arm of chromosome 6. Alternative splicing results in multiple transcript variants encoding distinct isoforms. Additional transcript variants have been described in publications but their full-length sequence has not been determined.[provided by RefSeq, Mar 2009] (NCBI Entrez Gene Database, 717)

Increased expression (250):
CXCL14, NTS, PRDX2, TMT1A, COLEC12, POLE2, LYVE1, SSBP2, CDC20, DNAJA3, LRRC17, BIRC5, POSTN, SPINK1, IMPA2, PTPRN2, COL1A2, GSTM3, DCXR, NFATC3, CPVL, HOPX, BCHE, BMP4, RPA3,
GPM6A, FGFR3, GATM, TWIST1, OIP5, CDCA4, HS2ST1, KIF20A, ADO, MAOA, GNAI1, HMGB2, NRN1, ADORA2B, SELENOP, DLGAP5, RNASE1, PDGFRA, C7, PLN, CD320, SRGN, HMGB3, SLC37A4, IL17RB,
NMU, BEX1, LMO3, IGFBP5, CADPS2, HELLS, FOXF1, LRRN3, TMSB15A, CCND2, ASH2L, GPR37, MOXD1, AK4, LAPTM4B, NPTX1, SAMSN1, CCNF, MAGEA3, CLC, CDKN2C, RELN, SLIT2, CDKN3, MECOM,
FCGR3B, NPM3, GINS1, RPS4Y1, LTBP1, ITM2A, ARID4A, PPARG, TRMT5, PRUNE2, HADHA, CASP1, B3GNT1, PLAT, TFF3, WNT5A, CDC7, RXRA, CA2, MKNK1, EFEMP1, AKR7A2, FXYD6, DMD, CFI,
PXMP2, CD302, LCP1, CAV1, CENPX, HPGD, HBB, GPC3, GSTA4, ADGRL3, NRGN, NETO2, GGH, COL3A1, NUSAP1, DCHS1, LPAR1, TMX1, BMI1, ADAM19, LIG1, ICMT, PPA2, MRPL20, CNTN1,
ALPK3, MT1E, TMEM106C, TK1, PTCH1, LBR, VSIG4, CST3, FAM3C, DDHD2, PRIM1, EPHB2, SMC1A, CSRP3, GTSE1, PRKCB, TFDP1, GINS2, ABCA8, BMPR1A, REG3A, RNASEH2A, HPF1, LGR4, DPYD,
NEIL3, ELANE, RHOBTB3, ERLIN2, OPHN1, LOX, THYN1, CCL4, FLRT2, SALL2, SLC2A4RG, SLC35A5, DHFR, ABCC3, PTGIS, TMEM14A, LMNB1, SKIC8, PTTG1, CNR1, PAFAH1B3, HS3ST1, BRCA1, NUDT11, CAMKK2,
RANBP1, COPS4, PCYOX1L, LPCAT1, CAMP, PLPBP, DEK, ECI2, RPS6KA5, SERPINE2, DIRAS3, CCNA2, PSRC1, KIF15, ATF1, SYBU, ASF1B, RACGAP1, VBP1, MDFIC, AKR1C3, TNC, KIT, CHN2, NUP37,
RHOA, ACSL5, FAT4, PIMREG, IDE, TROAP, CDCA3, CDK1, HSDL2, SLC35G2, TMEM168, ARHGAP19, FBN2, CD209, KIF18B, COL4A5, HDAC6, MFAP4, PLBD1, CA9, FOXM1, CCR5, FBXO5, MERTK, DES,
CBX3, FASN, FKBP1B, BTK, CTSG, PLOD2, NCAPD3, TCF21, ACKR3, PTGER3, PBK, ADSL, TFPI, UQCRC1, PUDP, C2CD5, DLD, EPHA3, ACADM, SLC35E2B, SIVA1, PSMD4, SELENOF, FABP1, NOVA1

Decreased expression (249):
HSPA1A, MAP7, CDKN1A, KRT14, CCN2, ATF3, HSPB1, PPP1R15A, SERPINB2, KRT7, HSPH1, KLF6, TM4SF1, ISG20, HMOX1, INHBA, TACSTD2, FOSB, KLK11, KRT23, MVP, DNAJB2, IFI27, TSC22D1, NEU1,
ZMAT3, COG7, SIK1, CRYAB, MSMB, HMGCS1, PROM1, CRIP1, ATP6V1D, RELB, ZBED2, YPEL5, DUSP5, PLK2, RND3, KLK10, GADD45A, FOSL2, TIPARP, TNFAIP3, YBX3, KRT13, CYP4B1, MX1, LAMC2,
SCGB2A1, KRT15, SLC18A1, PERP, DNAJB1, SORBS2, ANXA1, KRT5, CAPG, TFAP2C, SLC5A6, BEX4, BIK, RBM47, LXN, QPCT, CD55, KLHL24, RGCC, SH3TC1, JUNB, SERPINB1, FTH1, PHLDA2, AZGP1,
CXCL13, DEPP1, TXLNA, TFPI2, METRN, CTSD, GAB2, AKAP8L, TGFA, RHCG, GALNT14, THBS2, PSAP, DUSP10, KYNU, CRABP2, F5, CFB, SGK1, MYOF, POLDIP2, CXCL5, TGM2, RRAGD, GREB1,
CYB5R2, INAVA, ARHGEF3, STK26, GABRP, S100A10, GRN, ACTN1, CYBA, ZFP36, LAMP3, DSP, IL32, TRIM22, KRT19, TNFRSF10B, VAMP8, LBH, PALLD, TRIM29, P4HA2, ESR1, IER3, IRF7, POU2AF1,
BHLHE41, WDR7, MLPH, ECM1, SQSTM1, PMAIP1, SPRR3, AEBP1, PLAUR, RRAGC, CTSZ, PEG10, MYH9, UCP2, SAT1, SRC, CLDN7, HSPB8, VGLL4, SLC1A1, ZNF165, RTCA, NT5E, TAPBP, RCAN1,
S100A11, ADM, SPAG1, ZNF394, ZC3H12A, LCN2, EPHA2, EIF5A, PXDC1, HSPA6, TPD52L1, INPP4B, HTRA1, SELE, TBC1D8, AREG, NKX3-1, DNAJA1, FXR1, HLA-DQA1, MAFF, GPRC5A, RND1, CLDN4, ADAMTS1,
KRT81, ABHD4, IRF6, AMOTL2, RRAD, MYO1E, TFF1, TTC39A, TNFRSF12A, CHMP4A, RHOB, OPTN, ADAM10, BAZ2B, EMP1, NT5C2, COCH, PLK3, TNIP1, TPPP3, IER5, ITSN2, IFIH1, SHTN1, WWC1,
LAMB3, ETHE1, NARS1, SWAP70, WDR45, SLC39A8, LITAF, COL16A1, EZR, IL6R, GPX3, MUC5B, SERPINE1, PIK3C3, RRS1, MYB, EYA2, XIC, ATOX1, MYO5A, SLC2A6, AKAP9, GNPTAB, SLC7A11, NFKBIB,
TUFT1, PLXND1, ZKSCAN1, FLT3, EIF2S3, MZB1, NOTCH1, AMDHD2, CD9, ALDH3B1, SCEL, BAG3, CCDC28A, CCN3, PBXIP1, PRSS8, SLC30A1, EHF, PLAAT3, CDH1, PAEP, TRIB1, ATP6V1C1, TMPRSS4

Link: https://ncbi.nlm.nih.gov/gene/717
